Set: CPC006 HT115 6H-BRD-K44241590-11.1
Species: Homo sapiens
Database: Enrichr library LINCS L1000 Chem Pert
Set type: genes differentially expressed after treatment with a drug or compound
Resource: https://clue.io/

Up-regulated or higher (71):
ACADL, ACOX1, ADAMTS8, APC2, ASCC3, ASCL1, ATF7IP, ATN1, ATXN2L, BBS7, BRAP, CA14, CALD1, CLCNKB, COCH, COPZ1, CPNE6, DCLK1, DCTD, DOCK6, DPYSL4, DTNA, DUSP11, EDA, ETF1,
FANCI, GABBR2, GNAI3, GNL3L, GRWD1, H2BC8, HACL2, HAVCR1, HELZ, HMGA2, HTR3A, HUS1, IGLL1, IL13RA1, ITPKA, KAT7, KHDRBS3, LOC644450, LSM14A, MARS1, MAU2, MIIP, MSX1, MYCBP, MYO10,
NFX1, NR0B1, NR0B2, NRAS, P2RY2, PATJ, PGAM1, PLA2G15, PRY, PTMA, RBCK1, RFNG, SIGLEC8, SNHG20, SPICE1, ST3GAL5, TGFB2, TMEM8B, VIPAS39, ZNF10, ZNF512B

Down-regulated or lower (58):
- ABCA1 (ATP binding cassette subfamily A member 1)
- ADCY2 (adenylate cyclase 2)
- ADI1 (acireductone dioxygenase 1)
- AK2 (adenylate kinase 2)
- ALDOA (aldolase, fructose-bisphosphate A)
- APEH (acylaminoacyl-peptide hydrolase)
- APOC4 (apolipoprotein C4)
- ASGR2 (asialoglycoprotein receptor 2)
- ATF4 (activating transcription factor 4)
- BBIP1 (BBSome interacting protein 1)
- BCAP29 (B cell receptor associated protein 29)
- BCKDK (branched chain keto acid dehydrogenase kinase)
- BMP7 (bone morphogenetic protein 7)
- BRCA2 (BRCA2 DNA repair associated)
- C6orf62 (chromosome 6 open reading frame 62)
- CA1 (carbonic anhydrase 1)
- CASP10 (caspase 10)
- CBX3 (chromobox 3)
- CCDC86 (coiled-coil domain containing 86)
- CCNB1 (cyclin B1)
- CDC25B (cell division cycle 25B)
- CDV3 (CDV3 homolog)
- CHM (CHM Rab escort protein)
- CHN2 (chimerin 2)
- CLEC1B (C-type lectin domain family 1 member B)
- CLN5 (CLN5 lysosomal BMP synthase)
- CPA3 (carboxypeptidase A3)
- CPOX (coproporphyrinogen oxidase)
- DBP (D-box binding PAR bZIP transcription factor)
- DDIT4 (DNA damage inducible transcript 4)
- DDX28 (DEAD-box helicase 28)
- DNMT3A (DNA methyltransferase 3 alpha)
- EDNRA (endothelin receptor type A)
- EIF6 (eukaryotic translation initiation factor 6)
- EPHX2 (epoxide hydrolase 2)
- EXT1 (exostosin glycosyltransferase 1)
- GALE (UDP-galactose-4-epimerase)
- GATA3 (GATA binding protein 3)
- GFUS (GDP-L-fucose synthase)
- HADHA (hydroxyacyl-CoA dehydrogenase trifunctional multienzyme complex subunit alpha)
- HYAL4 (hyaluronidase 4)
- IGFBP1 (insulin like growth factor binding protein 1)
- IGFBP3 (insulin like growth factor binding protein 3)
- IKZF1 (IKAROS family zinc finger 1)
- MPC1 (mitochondrial pyruvate carrier 1)
- OXA1L (OXA1L mitochondrial inner membrane insertase)
- PPBP (pro-platelet basic protein)
- PSME2 (proteasome activator subunit 2)
- PTPN22 (protein tyrosine phosphatase non-receptor type 22)
- SGCB (sarcoglycan beta)
- SH3BP5 (SH3 domain binding protein 5)
- SLC25A13 (solute carrier family 25 member 13)
- SQSTM1 (sequestosome 1)
- SYTL2 (synaptotagmin like 2)
- TG (thyroglobulin)
- TPM1 (tropomyosin 1)
- ZNF821 (zinc finger protein 821)
- ZNF83 (zinc finger protein 83)
